CPC006 AGS 6H-BRD-K73261812-10.0
Homo sapiens, Enrichr library LINCS L1000 Chem Pert

Set type: genes differentially expressed after treatment with a drug or compound
Resource: https://clue.io/

Up-regulated or higher (149):
ABHD2, ABHD5, ACD, ACSBG1, ACTG1, ACVR2B, ACVRL1, ADAM10, ADAM11, ADAM23, ADCK2, ADCY2, ADH5, AHCYL2, AKAP8, AKR1B1, ALOX5AP, AMDHD2, AOAH, AP2S1, ARHGAP25, ARHGAP35, ARHGEF6, ASGR2, ASMTL,
ASPHD1, ASRGL1, ATP2B1, ATXN2L, ATXN7L1, AVP, BAG4, BCL6, BMP3, BORA, C11ORF48, C11orf71, C2CD5, C5, CA14, CA4, CAB39, CACNG4, CACNG5, CALY, CARMIL1, CBLL1, CCL18, CCL25, CCNB1,
CD40, CD59, CDC42EP1, CDHR1, CENPS, CEP76, CHD8, CHRNG, CIAO3, CKB, CLEC4M, CNR1, COPS7A, COQ8A, CPA4, CPS1, CRHR1, CRLF2, CROCC, CRYBB2P1, CTSL, CUL4A, CUL4B, CYB5R2, CYP2J2,
CYP2W1, DAP, DCAF10, DGKI, DIAPH1, DLEC1, DMD, DNAJC2, DPM2, ECH1, EI24, EMCN, EPOR, ERLIN1, FAM149B1, FAM153A, FDFT1, FOXF1, FUBP1, GABRA6, GABRP, GNB2, GOLGA1, GPC1, GPX3,
GRID2, HAX1, HDAC6, HNRNPAB, HRC, HSD17B11, HSPA13, IL4R, ILK, INPP4B, ITPR1, JUN, KIF2C, KIF5C, KIRREL1, KRT10, MAIP1, MIR9-1HG, MNAT1, NALF1, NOX1, NRF1, OGFRL1, OGG1, OR2B2,
OXA1L, PAN2, PKP3, PNLIPRP2, PPARG, PPP1R17, PTPN22, PTPRA, PTPRF, RAC2, RARB, RBM15B, REX1BD, RITA1, RRP8, SLC27A3, SORBS3, ST3GAL6, STXBP2, SYNE2, TAOK1, TMCO1, UNC93B1, VWA7

Down-regulated or lower (79):
- AAGAB (alpha and gamma adaptin binding protein)
- AAK1 (AP2 associated kinase 1)
- ABHD2 (abhydrolase domain containing 2, acylglycerol lipase)
- AGO2 (argonaute RISC catalytic component 2)
- ALDOA (aldolase, fructose-bisphosphate A)
- ARFGAP1 (ARF GTPase activating protein 1)
- ARL6IP1 (ARL6 interacting reticulophagy regulator 1)
- ATP2A3 (ATPase sarcoplasmic/endoplasmic reticulum Ca2+ transporting 3)
- ATP2B2 (ATPase plasma membrane Ca2+ transporting 2)
- ATP2C1 (ATPase secretory pathway Ca2+ transporting 1)
- BDH2 (3-hydroxybutyrate dehydrogenase 2)
- BMP7 (bone morphogenetic protein 7)
- BSPRY (B-box and SPRY domain containing)
- CCND3 (cyclin D3)
- CDC45 (cell division cycle 45)
- CENPC (centromere protein C)
- CEP290 (centrosomal protein 290)
- CERK (ceramide kinase)
- CHMP6 (charged multivesicular body protein 6)
- CR2 (complement C3d receptor 2)
- CREBL2 (cAMP responsive element binding protein like 2)
- CYP2E1 (cytochrome P450 family 2 subfamily E member 1)
- CYP3A43 (cytochrome P450 family 3 subfamily A member 43)
- DAXX (death domain associated protein)
- DBI (diazepam binding inhibitor, acyl-CoA binding protein)
- DBP (D-box binding PAR bZIP transcription factor)
- DCUN1D4 (defective in cullin neddylation 1 domain containing 4)
- DDR1 (discoidin domain receptor tyrosine kinase 1)
- DICER1 (dicer 1, ribonuclease III)
- DNAH3 (dynein axonemal heavy chain 3)
- DNMT1 (DNA methyltransferase 1)
- DNTTIP2 (deoxynucleotidyltransferase terminal interacting protein 2)
- DOCK10 (dedicator of cytokinesis 10)
- DPY19L2P2 (DPY19L2 pseudogene 2)
- DUSP3 (dual specificity phosphatase 3)
- DVL1 (dishevelled segment polarity protein 1)
- ECHDC2 (enoyl-CoA hydratase domain containing 2)
- EFHC1 (EF-hand domain containing 1)
- EIF4B (eukaryotic translation initiation factor 4B)
- EML3 (EMAP like 3)
- EXTL1 (exostosin like glycosyltransferase 1)
- FKBP4 (FKBP prolyl isomerase 4)
- FN1 (fibronectin 1)
- GZMK (granzyme K)
- HADHA (hydroxyacyl-CoA dehydrogenase trifunctional multienzyme complex subunit alpha)
- HAVCR1 (hepatitis A virus cellular receptor 1)
- HDGFL3 (HDGF like 3)
- HFE (homeostatic iron regulator)
- HSPH1 (heat shock protein family H (Hsp110) member 1)
- HTRA1 (HtrA serine peptidase 1)
- HUNK (hormonally up-regulated Neu-associated kinase)
- HUS1 (HUS1 checkpoint clamp component)
- IFT20 (intraflagellar transport 20)
- IGHM (immunoglobulin heavy constant mu)
- IL13RA1 (interleukin 13 receptor subunit alpha 1)
- INPP5B (inositol polyphosphate-5-phosphatase B)
- KATNA1 (katanin catalytic subunit A1)
- KCND2 (potassium voltage-gated channel subfamily D member 2)
- KCNK15 (potassium two pore domain channel subfamily K member 15)
- KLHL21 (kelch like family member 21)
- L1CAM (L1 cell adhesion molecule)
- MAN2B1 (mannosidase alpha class 2B member 1)
- MEAK7 (MTOR associated protein MEAK7)
- MLNR (motilin receptor)
- NQO2 (N-ribosyldihydronicotinamide:quinone dehydrogenase 2)
- NREP (neuronal regeneration related protein)
- PAIP1 (poly(A) binding protein interacting protein 1)
- PRKD3 (protein kinase D3)
- PTPRJ (protein tyrosine phosphatase receptor type J)
- RAB11FIP2 (RAB11 family interacting protein 2)
- RFX1 (regulatory factor X1)
- ST6GAL1 (ST6 beta-galactoside alpha-2,6-sialyltransferase 1)
- STX1A (syntaxin 1A)
- SUPV3L1 (Suv3 like RNA helicase)
- SYT12 (synaptotagmin 12)
- WIPF2 (WAS/WASL interacting protein family member 2)
- YME1L1 (YME1 like 1 ATPase)
- YTHDF2 (YTH N6-methyladenosine RNA binding protein F2)
- YWHAE (tyrosine 3-monooxygenase/tryptophan 5-monooxygenase activation protein epsilon)
